Perindopril (erbumine)_HEC-1-A
Homo sapiens, Harmonizome dataset Tahoe Therapeutics Tahoe 100M Perturbation Atlas

Perindopril (erbumine) perturbation in HEC-1-A cell line (Tahoe Therapeutics)

Set type: drug perturbation
Association: gene-drug perturbation associations by differential expression of gene following drug perturbation
Measurement: gene expression by RNA-seq

Increased expression (100):
IGFBP3, ZBTB20, LIMCH1, P4HA1, EGFR, FNIP1, ZFP36L1, LDHA, PABPC1, SVIL, TBC1D5, N4BP2L2, SEPTIN9, BICC1, POTEF, ANKRD36, ALCAM, BICD1, SETD5, RBMS3, VMP1, MKI67, UACA, BPTF, GLIS3,
AGAP1, PCBP2, PTK2, ZNF148, MBD5, GULP1, DLC1, PAX8, LRBA, ARHGAP29, RNF145, TAOK1, VCAN, MACC1, ASH1L, AFF1, ITGB8, RBPMS, TTC3, ADAM10, ERBIN, ZNF609, STAU2, ENO2, DSCAML1,
VEGFA, TOP2A, PHLDB2, LPP, RALGPS2, UTRN, BNIP3L, NDRG1, HDGF, AEBP2, ZNF652, PLEKHA1, ANXA1, ASPM, NFIB, GNPDA1, DIAPH3, RHEX, RAD51B, KDM6A, BBX, WASF2, CDK13, RBM26, DIP2A,
PTPN12, MAML2, APLP2, LUC7L3, CCNL1, FIGN, TCF12, ZRANB3, ZNF462, MACF1, ERC1, BRWD1, PTPRK, FOXP1, APOLD1, HERC4, KIF5C, ATRX, EGR1, NR6A1, ATXN1, B2M, SRGAP1, CLIP4, KMT2E

Decreased expression (100):
- GAPDH (glyceraldehyde-3-phosphate dehydrogenase)
- TPT1 (tumor protein, translationally-controlled 1)
- HSPA5 (heat shock protein family A (Hsp70) member 5)
- HSP90B1 (heat shock protein 90 beta family member 1)
- ACTG1 (actin gamma 1)
- RPL35A (ribosomal protein L35a)
- RPL23 (ribosomal protein L23)
- TMSB10 (thymosin beta 10)
- AHNAK (AHNAK nucleoprotein)
- LAMB3 (laminin subunit beta 3)
- RPS8 (ribosomal protein S8)
- RPLP1 (ribosomal protein lateral stalk subunit P1)
- FTL (ferritin light chain)
- DCBLD2 (discoidin, CUB and LCCL domain containing 2)
- HNRNPA2B1 (heterogeneous nuclear ribonucleoprotein A2/B1)
- RPL12 (ribosomal protein L12)
- RPS19 (ribosomal protein S19)
- RPL19 (ribosomal protein L19)
- TMSB4X (thymosin beta 4 X-linked)
- HSP90AA1 (heat shock protein 90 alpha family class A member 1)
- S100A10 (S100 calcium binding protein A10)
- RPL26 (ribosomal protein L26)
- SQSTM1 (sequestosome 1)
- RPS24 (ribosomal protein S24)
- RPL31 (ribosomal protein L31)
- RPL34 (ribosomal protein L34)
- SMAD3 (SMAD family member 3)
- MYH9 (myosin heavy chain 9)
- OGA (O-GlcNAcase)
- HMGB1 (high mobility group box 1)
- RPL11 (ribosomal protein L11)
- TJP1 (tight junction protein 1)
- RPL35 (ribosomal protein L35)
- RPLP2 (ribosomal protein lateral stalk subunit P2)
- CDCP1 (CUB domain containing protein 1)
- RPL9 (ribosomal protein L9)
- RPL28 (ribosomal protein L28)
- RPS6 (ribosomal protein S6)
- RPS27A (ribosomal protein S27a)
- CANX (calnexin)
- RPL38 (ribosomal protein L38)
- RACK1 (receptor for activated C kinase 1)
- PTMA (prothymosin alpha)
- VCL (vinculin)
- RPS12 (ribosomal protein S12)
- WWOX (WW domain containing oxidoreductase)
- KLF6 (KLF transcription factor 6)
- GNAS (GNAS complex locus)
- RPL32 (ribosomal protein L32)
- ACTN4 (actinin alpha 4)
- VEZT (vezatin, adherens junctions transmembrane protein)
- GNB1 (G protein subunit beta 1)
- RPLP0 (ribosomal protein lateral stalk subunit P0)
- RPL37A (ribosomal protein L37a)
- RPL4 (ribosomal protein L4)
- TNFRSF10B (TNF receptor superfamily member 10b)
- RPS20 (ribosomal protein S20)
- APP (amyloid beta precursor protein)
- LOC112694756 (uncharaterized LOC112694756)
- RTN4 (reticulon 4)
- EIF1 (eukaryotic translation initiation factor 1)
- CCND1 (cyclin D1)
- RPS14 (ribosomal protein S14)
- TUBB (tubulin beta class I)
- MATR3 (matrin 3)
- NFKB1 (nuclear factor kappa B subunit 1)
- RPS21 (ribosomal protein S21)
- MYL12A (myosin light chain 12A)
- WDR45B (WD repeat domain 45B)
- RPL36 (ribosomal protein L36)
- FLNA (filamin A)
- RRBP1 (ribosome binding protein 1)
- PLEC (plectin)
- RPS5 (ribosomal protein S5)
- ITGB1 (integrin subunit beta 1)
- RPS11 (ribosomal protein S11)
- TUBB4B (tubulin beta 4B class IVb)
- NRIP1 (nuclear receptor interacting protein 1)
- SNX9 (sorting nexin 9)
- HNRNPD (heterogeneous nuclear ribonucleoprotein D)
- RPS17 (ribosomal protein S17)
- FTH1 (ferritin heavy chain 1)
- S100A9 (S100 calcium binding protein A9)
- HDLBP (high density lipoprotein binding protein)
- GBE1 (1,4-alpha-glucan branching enzyme 1)
- RPS27 (ribosomal protein S27)
- RPS2 (ribosomal protein S2)
- RPS16 (ribosomal protein S16)
- RPL27 (ribosomal protein L27)
- UPP1 (uridine phosphorylase 1)
- SEPTIN7 (septin 7)
- IER3 (immediate early response 3)
- ERRFI1 (ERBB receptor feedback inhibitor 1)
- FUS (FUS DNA/RNA binding protein)
- RASA2 (RAS p21 protein activator 2)
- HSPD1 (heat shock protein family D (Hsp60) member 1)
- FHIP1A (FHF complex subunit HOOK interacting protein 1A)
- RPL30 (ribosomal protein L30)
- SENP5 (SUMO specific peptidase 5)
- ARF1 (ARF GTPase 1)
